Organism: Homo sapiens
Source: Enrichr library Sciplex Drug Perturbation Signatures 2025
Set type: genes differentially expressed after treatment with a drug or compound
Resource: https://jaspar.elixir.no/

Up-regulated or higher (499):
FBXL17, FANCC, CCAR1, EXOC4, ARTN, CCNY, VAC14, KANTR, AHNAK, JARID2, CIZ1, TNPO1, LARP4, ABHD2, ATRX, SFI1, RPL39, RPS20, TASOR2, UGDH, HS3ST3A1, LRP10, RPL29, PABPC1, DLGAP4,
FOXK2, MAD1L1, SETDB1, SMC4, SEZ6L2, ECE1, MARCHF7, DCBLD2, RPL21, VMP1, SPPL3, SURF4, SLC35A4, SNX13, CBFA2T2, SERINC5, ERI3, ARPC1B, CEMIP2, CDC42SE2, GAPDH, RNF213, NOP53, MAPKAPK2, TBCD,
MMP16, SCD, GREB1, SLC24A3, CENPF, ECHDC2, RAB10, EEF2, COX7A2, ITPK1, TMEM87B, UBA52, DENND4C, PDIA4, ZNF791, FAM117B, SFSWAP, DENND1B, HNRNPA2B1, CXXC5, DSCAM, ELOF1, RNF19A, FTL, PTPRA,
COBL, SYT1, SDC1, BTBD7, RPL32, KDELR2, MREG, XBP1, TRIM28, HPCAL1, VPS72, PDLIM5, COP1, PRKRIP1, PUM1, TARS2, TBC1D9B, KANSL1, RAB11FIP1, PPP1R15B, HLA-E, MYO5C, TJP1, HECTD1, ZDHHC7,
LNX1, VEZT, MRPL3, RPL9, LUC7L3, UQCRQ, SAMD1, FLNB, EEF2K, RPS10, NIPAL2, PLXNA4, MICAL3, HSF1, SETD7, PLEKHA5, MZT2A, TUG1, RPL28, PDE8A, RPL7L1, GPATCH4, SYNJ2BP, SLC7A2, EVL,
MAGT1, RAB31, RPL5, TET2, NUP214, RPL14, PA2G4, HUWE1, HIPK3, RBM3, ZBTB38, SUCO, CPA6, MCU, PSMA7, RANBP17, FOCAD, NAA15, RPS21, KIAA0319L, PCYOX1, THSD4, DHDDS, USP3, RASGEF1B,
CORO1B, SKAP2, TTF1, ZER1, CD55, DSTN, CCSER2, GPHN, SMARCC1, RPLP0, ITSN2, ZNF609, TTC3, IDS, MAML3, MAPK1IP1L, BCAS1, RPL15, NRCAM, SLC39A6, PSMA4, PNKD, VCL, ABCA12, PRR11,
RC3H1, ARID2, RPL18, MBNL1, SHANK2, FTH1, PXDN, NBPF14, SNX2, ATP5MC2, PITPNC1, YWHAZ, CLU, PFN1, LGALS3, RBM47, TMSB10, SEC16A, ZNF789, MRRF, ADARB1, DCAF6, EEF1A1, POTEF, RPL23A,
TLE3, XPO6, ATXN10, KSR2, RPL23, BLTP1, MRPL13, DMXL2, NIPBL, IQCN, ACTG1, ATXN3, KRT19, TMEM33, TOX4, RAD23A, WNK1, TXNIP, ACAP2, ATP13A1, TNRC6B, ELAPOR1, CLOCK, STC2, MYH9,
H3-3B, MYO1E, PRXL2A, PCMTD1, ERC2, MYO1D, NT5C2, CAMSAP2, CDK19, ZXDC, RPS4X, RPL8, ASPM, EIF2AK2, RHOBTB3, USP13, RPL6, RSL24D1, MORF4L2, FAU, EIF3I, FREM2, CENPE, FRS2, RAB1B,
ACTR2, FOSL2, NRG3, MYB, SIPA1L2, HEATR6, ECD, S100A11, EMCN, HNRNPA0, EIF2AK1, RPL34, SAMHD1, RPL37, CCND1, ARFGEF1, LOC102724023, CEP135, CERS6, VKORC1L1, FMN1, MLPH, MDK, PLXND1, DSPP,
WIPI2, SESN1, LRP1B, ARFGEF2, FAM174B, RNF168, PRC1, USP8, MTREX, PPIB, CDH18, WIPF1, SLC22A23, HIP1, NUSAP1, LOC112694756, RALGAPA1, MPP2, KIF2A, RPS23, STK38L, MDH2, PHF3, RAD21, NCKAP5,
JUP, CSDE1, ATXN7L1, RPLP1, CBX3, MSI2, FDFT1, MLLT3, PRKCSH, SLC71A2, RLF, GLI3, PRLR, KAT6B, PTBP1, RPS27, MTDH, OXSR1, STX16, RPS15, GOLGB1, GFRA1, RPL7A, SPIRE1, ELOVL2,
CKAP4, TRIM33, KIAA1217, RPL12, ZMAT2, PRKX, RPS24, SLC25A25, NTN1, PDE4D, CAND1, RPS29, DOCK6, TAOK1, PDCD4, SPICE1, TUFT1, PIGM, WAC, ARPC2, ADAMTS19, LAMP2, GID8, TRIM24, TPT1,
NCOR1, NUCKS1, PRRC2A, ASXL2, ARSD, FOXK1, GTF2I, SYNE2, RPL11, RNF10, PRAG1, PKP4, COX6C, TMEM248, SEMA3B, KLHDC10, RITA1, KAT7, CALR, CD9, MED13, LONP2, SLC38A1, COQ10B, CLDN3,
EIF2AK3, ATP5MC3, STX12, ZSCAN5A, TMEM154, RAB3D, UBE2E2, PARD6B, POLR1A, IGFBP5, PIK3R4, PFKP, SLC39A11, TUBGCP5, DCAF5, CENPN, PODXL, ATP6V1E1, SMARCD2, KDM4B, TMBIM6, ZZEF1, SFTPA2, LRRC41, PRMT7,
MACC1, TRIM56, ARB2A, ACTR3, ATF6, SULF2, PRKCH, LDLR, RALGAPA2, WASF2, COL4A5, ETF1, QSER1, RHOD, TMEM164, TINCR, DNAJC7, RPL37A, ENAH, AREG, ZNF516, UBTD2, RPL30, DNAJB14, RPL19,
UHMK1, ALCAM, RPS18, BMP2K, AVL9, PGR, BEX3, SSR2, TPM4, EPB41L1, NCOA3, STIL, RPS7, RNF150, MED12, LITAF, GCC2, COX19, TOB1, RPS25, PAN3, NR2F2, MB21D2, CELSR2, IGSF1,
SEMA3C, OTUD4, SRSF11, ECPAS, NSMCE2, XIAP, RPS8, PALS1, RPL27, DENND1A, ATRNL1, SKP1, CENPC, APOD, EAPP, RPL13A, SASH1, SPATS2, SEPTIN6, H1-10, IARS2, ANKS1B, BRD2, REV3L, RPS3,
PAAF1, USP34, RACK1, DHX36, SERF2, ZFP36L2, MAP4K3, DDB1, STC1, TJP2, APP, EMP2, PHLDB3, PTMA, COPA, RPSA, NECAB1, POGZ, RPL36, TSC22D2, QKI, KIDINS220, KHSRP, EIF4B

Down-regulated or lower (498):
ABCB9, ABHD12, ABHD18, ACACA, ACBD6, ADIPOR2, AFF1, AGAP1, AGO2, AHCYL2, AKAP10, AKAP13, AKAP8, AKR7A2, ALG13, ANAPC16, ANK3, ANKRD26, ANKS1A, AP2B1, AP2M1, AP3B1, APBB2, APPBP2, ARHGAP10,
ARHGAP24, ARID1A, ARID1B, ARL15, ARL8B, ARPP19, ASAP2, ASF1B, ASH1L, ASL, ATAD2, ATF7IP2, ATG4B, ATP11B, ATP11C, ATP13A3, ATP2B1, ATXN2, AUTS2, AXIN1, BAZ1A, BAZ2A, BCAS3, BCAS4, BICDL1,
BIRC6, BLTP2, BMP7, BMPR2, BPTF, BRAF, BRD4, BRIP1, BRK1, BRWD1, CA12, CA8, CADPS2, CALM1, CAMKMT, CAPZB, CARMIL1, CASK, CBL, CCNT2, CD59, CD63, CDC50A, CDKAL1, CDT1,
CEACAM5, CELF1, CHD6, CHD9, CHPF, CLASP2, CLDN7, CLTC, CMSS1, COG5, COMMD10, COPE, CRIM1, CSNK2A2, CTNND2, CTPS2, CTSD, CUX1, CWC27, CYB561, CYP1B1, CYRIB, DDAH1, DHTKD1, DHX29,
DIAPH1, DIP2B, DLC1, DLG1, DMTF1, DNAJC11, DNM2, DNMT3A, DOCK1, DPP8, DPY19L4, DRC8, DST, DTNA, DTNB, EIF2A, EIF4G3, ELF2, EMC8, EML4, ENOSF1, EPCAM, EPHA4, EPHA6, EPS8,
ERBB4, ERRFI1, ESR1, ESYT2, EVPL, EXOC6B, EXT1, EYA3, FAM120A, FAM168A, FAM222B, FBXL19, FBXW7, FDPS, FGD4, FGF12, FHIP2A, FKBP5, FNBP1L, FNDC3B, FOXP1, FRMD5, FRYL, FUS, FXYD3,
FYCO1, GAN, GATA3, GATAD2B, GIGYF2, GLCCI1, GLE1, GMDS, GNAQ, GNAS, GNGT1, GOLGA4, GOLPH3, GPATCH8, GPBP1, GPC6, GPD1L, GPR137C, GPRC5A, GREB1L, GRHL2, GSE1, GTF2IRD1, GTF3C1, HADHA,
HARS1, HCFC1, HECTD4, HELLS, HELZ2, HERC2, HERC4, HIBCH, HID1, HM13, HMGB1, HMGN1, HNRNPF, HNRNPU, HOMER2, HS6ST3, IGF1R, ILF3, INPP4A, INPP4B, INTS6, IQGAP1, ITGAV, ITPR2, ITPRID2,
IVD, JMJD1C, KDM2A, KDM2B, KHDRBS1, KIF13A, KIF5B, KLC3, KMT2C, KPNA6, KRT18, KRT8, KYNU, LGALS3BP, LIN52, LRBA, LRCH1, LRIG1, LY6E, LYPD6, MACROD2, MACROH2A1, MAGED2, MAGI3, MALRD1,
MAP3K5, MAP4, MAP4K4, MAPK14, MAPK3, MAPKAP1, MARK2, MAST4, MAVS, MCCC1, MED12L, MEIS2, MICU1, MICU2, MINK1, MLXIP, MPZ, MRPL41, MRPS25, MRTFA, MSH3, MTG2, MYCBP2, MYL6, MYO1B,
N4BP2L2, NAA20, NAA25, NAALADL2, NCOA7, NDUFC2, NECTIN2, NF2, NFAT5, NFE2L2, NFKB1, NFX1, NHSL1, NPAS3, NPNT, NQO1, NR3C1, NR6A1, NRP1, NT5DC1, NUDC, NUDCD1, NUP98, NVL, NXNL2,
OLA1, OSBPL10, OSGIN2, PACS1, PALLD, PAPSS2, PARD3, PATJ, PBX1, PCCA, PCNT, PCSK6, PDS5A, PDS5B, PDSS2, PDZRN3, PEBP1, PGAP6, PHB1, PHF14, PHF20, PHYKPL, PIAS2, PIBF1, PICALM,
PKM, PKN2, PLCB1, PLEC, PLEKHA7, PLXDC2, PMEPA1, POLA1, POLK, PPM1E, PPM1G, PPM1H, PPP1R12B, PPP2R2D, PPP3CA, PPP6R2, PPP6R3, PREX1, PRKAR1B, PRKCA, PRKDC, PRPF40A, PSMD2, PSME4, PTGES3,
PTK2, PTPN3, PTPN9, PTPRG, PUS7, QTMAN, R3HDM2, RAB11FIP3, RAB1A, RAB22A, RAB7A, RABEP1, RABGAP1, RAD51B, RALGPS1, RALGPS2, RB1CC1, RBBP6, RBFOX2, RBM4, RBMX, RCC1, RERE, RFX3, RFX7,
RGS6, RHPN2, RMND1, RMND5A, RNASE3, RNF216, RNF24, ROCK1, ROCK2, RPL22, RPN2, RPRD2, RRP36, RSRP1, RTF2, RUFY2, S100A10, SAP130, SCAF8, SCARB2, SEC31A, SENP5, SEPTIN7, SEPTIN9, SERBP1,
SF3B3, SFMBT2, SHARPIN, SIN3A, SIPA1L1, SLC12A2, SLC12A9, SLC35F5, SLC3A2, SLC4A7, SLC6A4, SLMAP, SMAD5, SMARCC2, SMC6, SMCHD1, SMG6, SMURF2, SNRNP70, SOS1, SPATA17, SPTSSB, SRBD1, SRSF10, SRSF4,
SSH2, ST3GAL1, ST6GALNAC2, STK38, STRN3, SYTL2, SZRD1, TACC3, TAF15, TAF4, TANC2, TBC1D5, TBL1X, TBX2, TCF12, TCF20, TCF25, TENM3, TFAP2C, TFF3, TGFB2, THADA, THOC7, TIAM1, TK1,
TMCC1, TMEM109, TMEM178B, TMEM245, TMEM54, TMEM63A, TMPRSS4, TMSB4X, TNPO2, TNRC6A, TOB2, TOM1L1, TOM1L2, TOP1, TOP2A, TOP6BL, TP53BP1, TPI1, TRAPPC9, TRIM37, TRIP12, TRPS1, TSC22D1, TTLL10, TUBD1,
UBA6, UBAP2L, UBE2B, UBE2D2, UBE2G1, UBE2K, UBR3, UBTF, UEVLD, UQCRC2, USP25, USP32, UTRN, UVRAG, VAPA, VAPB, VAV2, VAV3, VIRMA, VRK1, VTA1, VTI1A, WDR33, WDR45, WDR70,
WWC1, WWOX, WWP1, XPO4, XPO5, XPOT, XRCC6, YLPM1, ZCCHC7, ZDHHC20, ZFAND3, ZFR, ZHX2, ZMYM2, ZMYND11, ZMYND8, ZNF106, ZNF254, ZNF407, ZNF785, ZNRF1, ZNRF3, ZRANB3

Set: MCF7 ENTACAPONE 1ΜM 24H
